Silenced gene: CDY1
Species: Homo sapiens
Database: CM4AI KOLF21J CRISPRi Gene Perturbation Atlas, Harmonizome

Up-regulated genes (201):
FUT8 CLEC17A ETV4 ANKK1 RANBP10 PCDH11X DYNLRB2 FNDC8 PLA2G2F MAGIX KLK12 PPDPF TNNC2 PCDHB8 OSR2 UPF3B ANGPTL8 CSRP3 FBLN2 ZNF737 IFI6 SPAAR PRKAR1A SHOX NXPH3
MLN INCA1 RFTN1 RAD54B ADSL MAPK11 DOCK4 SLC18B1 MYZAP PKDREJ FGD2 SBSN STARD3 CSF1R GASK1B OR56A3 SEPTIN12 CRX SYNGR4 TYR ADRB1 ACTR5 EFHD1 MSX2 CD6
TLR1 PSG9 TGM3 SOHLH1 PIWIL1 HINT1 MAP3K6 PPP1R3G PNMA5 GOLGA8R FOXN4 KCNK15 RASL10A EGR2 ANXA10 TEX53 CD8B SPI1 ENDOU NHLRC4 PDE4A RAB4A IGF2R NPAP1 ARL13A
PLEKHS1 ZNF93 TBC1D19 RGCC VCPIP1 CYP4A11 TNNI2 CCNC FGF9 GPR39 LRRC56 OR2A25 DRD4 SGTB RNF185 HMGB4 SCT DOCK8 NOTCH2NLB HNRNPH1 RAET1E SUDS3 COL9A2 SMIM35 TLR3
POSTN PSG3 ADGRG7 KCNK1 ZNF843 PLXNB3 SIM1 CTSS KPNA7 S100Z CATIP TRADD HBD TMEM278 BEST3 ABHD13 NFATC4 C9orf43 CD8A EPGN TBC1D21 RPL3L GSTT4 ZBP1 SUPT20HL1
OR52P1 H3-3A PDCD1LG2 GPAT2 HSPA1L IFIT1B SLC35G5 ECM1 OR2AJ1 PMIS2 CCDC9B SCN3A CHRM4 LYZL6 IL6 GOLGA3 PRR11 SYT2 FBXO8 CALML6 C8orf48 PSD2 CYS1 ZBED6 GNLY
TGM6 ALOXE3 SPATA46 GABRD IGSF21 DMRT1 HES3 C19orf33 SMIM36 NPIPB9 PNLIPRP2 TFAP2A MGP FOLR2 TLX2 C22orf23 HNRNPA1 LGALS7B LMX1A GLRA3 LYZL1 MRPS6 CD300LG CNPY2 DPY30
IGF2 MMP20 COX18 IFITM10 ANKRD2 DPEP3 OR11H4 PPP1R27 USH1G USP26 ZBTB16 HSPE1 CBY2 HEPN1 CELA2A NME2 NEURL3 H6PD LVRN CRYGA HRCT1 OR52A5 VPS26A LRRC46 TIGD5
C2orf78
